Gene list: XBP1
Species: Homo sapiens
Database: Harmonizome dataset LINCS L1000 CMAP CRISPR Knockout Consensus Signatures
Description: X-box binding protein 1. This gene encodes a transcription factor that regulates MHC class II genes by binding to a promoter element referred to as an X box. This gene product is a bZIP protein, which was also identified as a cellular transcription factor that binds to an enhancer in the promoter of the T cell leukemia virus type 1 promoter. It may increase expression of viral proteins by acting as the DNA binding partner of a viral transactivator. It has been found that upon accumulation of unfolded proteins in the endoplasmic reticulum (ER), the mRNA of this gene is processed to an active form by an unconventional splicing mechanism that is mediated by the endonuclease inositol-requiring enzyme 1 (IRE1). The resulting loss of 26 nt from the spliced mRNA causes a frame-shift and an isoform XBP1(S), which is the functionally active transcription factor. The isoform encoded by the unspliced mRNA, XBP1(U), is constitutively expressed, and thought to function as a negative feedback regulator of XBP1(S), which shuts off transcription of target genes during the recovery phase of ER stress. A pseudogene of XBP1 has been identified and localized to chromosome 5. [provided by RefSeq, Jul 2008] (NCBI Entrez Gene Database, 7494)
Link: https://ncbi.nlm.nih.gov/gene/7494
Set type: gene perturbation
Association: gene-gene associations by differential expression of gene A following perturbation of gene B
Measurement: gene expression by L1000 assay

Increased expression (250):
RPS4Y1, TMT1A, TM9SF3, CPVL, SELENOP, SLC37A4, NUCKS1, SAMSN1, TFPI, PCK1, LYZ, SRGN, DCXR, SPCS3, SERPINE2, PPARG, FABP1, RNASE6, FASN, HNMT, COPS4, MS4A4A, IGFBP4, FBP1, ANPEP,
CLIC2, PDZK1, NPR3, CLCA1, HHEX, SLC3A1, MSMO1, IGFBP5, HELLS, ELP1, CENPU, HS3ST1, CETN2, JCHAIN, PDIA3, HILPDA, FCER1A, CCNA2, GCK, SPTLC1, POLE2, PCLAF, PBX1, FOXF1, HSDL2,
KIF20A, HMGB2, IGF1, CDC20, CD36, KDM5D, SPON1, CCDC47, SCD, VBP1, NOL11, SHLD2, NUP37, MAT2B, SEC23A, NRGN, DPY19L4, MAD2L1, FCGR2A, ACE2, CDC45, FKBP14, EPAS1, RFC3, RSL24D1,
EIF1AY, BASP1, RNASE1, PLEKHF2, UAP1, MT1E, TEX30, NMU, EVI2A, CCNB2, NUSAP1, H2AX, SCN3A, ENPP2, NOC3L, EHHADH, RAB40B, CAPZA2, NDFIP1, RPA3, THYN1, TSPAN5, RAD23B, TXNDC9, BIRC5,
SPINK4, HPF1, DUT, IGSF6, KRT8, LMNB1, CHN2, SLC38A1, AMD1, COMMD8, C1orf174, TRMT5, HMBS, NTS, CHN1, DNAJA3, ECI2, FRG1, EIF4G1, BNIP3, SLC2A4RG, PUS3, PTP4A2, NAT1, KCNJ16,
CDKN2C, B3GNT1, GLIPR1, BAMBI, XK, PLPP3, PPA2, CLEC10A, PLOD2, SLC5A6, DCK, ACAT2, CCR2, CHKB, SELENOF, ATF1, ZDHHC6, F13A1, KRT18, SLC6A8, MOCS2, TRAPPC4, LGALS2, PLIN2, ERI2,
KIF11, ASF1B, RHOBTB3, PCCA, FST, TCEAL9, COMMD10, TMEM14B, GINS1, IFT74, DIRAS3, PSMA2, FAM13A, PMM2, TNFAIP8, SKP2, CLEC7A, MRPL58, CYCS, PTPRO, SLC35A3, ADAMDEC1, TRAPPC3, ZBTB38, SLC15A2,
RCN2, TMEM38B, PRIM1, SLC17A3, HMGN4, CD40, TMEM106B, MS4A6A, MDFIC, ARL1, EXOSC8, BBOX1, CRBN, API5, CADPS2, P4HB, TENM1, EFEMP2, KRT7, DEFA6, MELK, BDH1, CCNC, SLC35A1, PDGFC,
TMED5, ACSL5, ISOC1, RFC4, MPHOSPH6, OIP5, LSM6, LXN, HSPA13, HDGFL3, GSTO1, DNAJC24, MGAT2, ACOX2, PRDX2, MRTFB, TMX1, KIF15, CCL18, GPR37, DHFR, ADD3, RMI1, RBM3, PAK1IP1,
RAP2A, GRB7, RLIG1, PRDX3, BET1, RIDA, EIF3J, UFSP2, SKP1, NIPSNAP2, CD86, PLK1, RACGAP1, CHP1, RAB21, SFPQ, GOLPH3L, LGALS13, CCDC85B, CYP51A1, PITX1, THAP12, PYCR1, RAD23A, GANAB

Decreased expression (249):
GAPDH, CHAC1, LCN2, HSPA1A, ATF3, ALDH1A3, AKR1C2, SLPI, KRT17, KRT5, AQP3, YBX3, MMP7, CXCL5, XIC, KRT14, S100P, NIBAN1, ECM1, UPP1, HMOX1, CDKN1A, COCH, FXYD3, AKR1C1,
OLFML2A, KRT6A, LAMB3, MYO1B, CXCL1, PLK2, HSPA6, JUP, RRAGD, DSP, PERP, GADD45A, DNAJB2, AKR1B1, KRT16, AGTR1, PFKFB3, TM4SF1, PI3, NDRG1, TCIM, RGS16, ACTA2, RND3, BIK,
TENT5A, FGF13, HSPA2, LAMC2, NRCAM, VLDLR, S100A8, TAGLN, KIAA0930, SERPINB2, DNMT3A, EGR1, DDX21, ENAH, CCL20, DNAJB1, PKP1, IER5, MYO6, IFI27, HSPB8, AHNAK2, S100A7, S100A9, GSN,
CD9, TRIM16, TP63, TUBA4A, PLXNB2, KRT15, STC2, HDAC9, CTNND1, RET, SYNM, IRS2, EMP1, AZGP1, SETBP1, CTSA, GAS7, KLK11, SUPV3L1, GPM6B, MAP4K4, ST3GAL1, MVP, FN1, JAG1,
TRIB3, IL1B, INAVA, SLC12A2, ATF4, ADAT1, CXCL8, GCH1, WARS1, TBC1D8, CD55, NFATC3, LYPD3, MKNK2, C14orf132, CEACAM1, SPRR1B, SPATA20, PCDH9, MAST4, PHLDA3, TUBB2B, MYH11, CASP2, HSPH1,
PLPP2, SCPEP1, MLLT11, CRYAB, GSTZ1, HTRA1, CHST1, ADAM10, GPNMB, MICAL1, MALT1, GBA1LP, ANXA2P2, CCL5, SHROOM2, TRIM29, ALAS1, CRISP3, PMEPA1, DES, SPTBN1, LIMK2, FMO2, CEBPB, APOD,
SLCO3A1, FHL2, LGALS3BP, LIF, LTF, CRISPLD2, CXADR, FLNA, CYB5R1, DCHS1, STC1, S100A2, GPRC5A, PXDN, LAMA2, ATP1A1, MICALL1, KRT13, GABRP, CAV1, SLC2A6, CLTB, GDPD5, USP9X, POLDIP2,
DPP8, NCAM1, SOX4, CFB, RAP1GAP2, FMOD, PYGB, AMOTL2, CAPN3, ADGRG2, SIK1, MLXIP, IGF1R, ROBO1, VPS37B, GRN, SPRR2B, IL1RN, CCN2, ARID4B, SERPINA5, CLIP2, PACSIN2, CACNA2D2, PLLP,
BMP2, SRPX, QPCT, XBP1, ST6GALNAC2, KLK10, THBS2, SPRR1A, ASNS, MGP, CYFIP2, LAMA3, CYB5R2, SYNE3, VGLL4, NCALD, AGR2, SOX10, THBD, LYPD1, PARP12, CLDN10, HSPB1, SPRR3, IGSF3,
AEBP1, PLA2G4C, FBLN1, GPI, TNFAIP3, SWAP70, MMP10, KDM6A, PDZRN3, ATP11B, NXN, PPP1R15A, COL4A5, VCL, POU4F1, ITIH5, PMAIP1, MYH9, NEDD9, SMC1A, SPRY2, DDIT3, S100A11, ATP1B3
